# GNB5

Organism: Homo sapiens
Source: CM4AI KOLF21J CRISPRi Gene Perturbation Atlas, Harmonizome

Up-regulated genes (268):
ABCG5, ADAM7, ADGRF3, ADGRG4, ADRA1B, ADRA1D, ALDH3B1, ALKAL2, AMER3, ANGPTL3, ANGPTL8, ANKRD1, AOC3, APBB3, ARHGEF25, ARL14EPL, ARMCX5-GPRASP2, ASCL3, ASIC2, BLNK, BRK1, C11orf16, C1orf141, C1QTNF4, C2CD4D,
C8orf89, CACNA2D4, CACNG1, CAPN14, CARD16, CCDC170, CCDC27, CCDC28A, CCR6, CD177, CD22, CD34, CDCA8, CDH5, CDHR4, CFAP107, CFAP251, CFHR5, CIMAP1D, CLCA1, CLDN16, CLDN9, CLRN1, CMPK2, CNR2,
COX6B1, COX8C, CPLX2, CRYBA1, CYP4B1, CYP51A1, DDX4, DNTT, DUXB, EBF4, EBI3, EFCC1, EHD1, EIF3CL, EMP1, EPHA5, EPHB3, EPHB4, ERFL, ERICH3, ERVFRD-1, ESM1, EXOC3L1, EZHIP, FABP1,
FABP12, FAM110D, FAM149B1, FDXACB1, FETUB, FNBP1, FOXN4, FZD1, GAGE10, GALNT18, GALR3, GARIN4, GDE1, GGA3, GGT5, GH2, GIPC3, GLE1, GNA15, GNG5B, GNG7, GPR83, GRIN1, GRK7, GRM6,
GTSF1, HAPSTR1, HDGF, HES7, HM13, HRH4, IDO2, IFIT1B, IFT70A, IL10RA, IL17D, IL2RA, IL36B, IL37, IL40, IL5RA, INTS4, ITGA11, ITGAD, ITGB4, ITK, KCNA7, KCNH4, KCNJ8, KCNRG,
KCTD20, KL, KLF1, KLHL1, KLRF2, KLRK1, KRT15, KRT17, LBX2, LDLRAD1, LGALS7B, LHX5, LOC124903233, LPA, LRCH1, LRRC31, LRRC36, LRTM3, LY6G6C, MARK3, MEIS2, MLNR, MMP1, MMP10, MMP20,
MPL, MS4A12, MSC, MYLK2, NACA2, NANOGNB, NBPF3, NDP, NIPAL4, NLRC5, NLRP14, NOMO1, NPC1L1, NPPB, NRN1, NSMCE2, NUDT18, NUFIP2, NUP205, ODAPH, OLFML1, OR14A2, OR2AT4, OR4M2, OR52P1,
OR56A4, OR9Q1, P2RX3, P3H3, PAX9, PBX4, PCDHA8, PCDHGA9, PGA5, PGBD4, PI16, PIH1D1, PITX1, PKHD1L1, PLA2G1B, PPP1R14D, PPP1R3A, PRAP1, PSG9, PTCRA, PWWP2A, PXT1, PZP, QTMAN, RAD23B,
RDH11, REN, RFC4, RHEBL1, RIMBP3, RNASEH2B, RXYLT1, S100A1, S100B, SCNN1D, SELP, SEPTIN14, SERPINB2, SERPINB3, SERPING1, SH3TC1, SIX5, SLC1A7, SLC25A45, SLC26A7, SLC30A4, SLC39A12, SLC46A3, SLC6A1, SLC6A3,
SLC7A4, SLC7A6OS, SLX1A, SNAI2, SP140, SP140L, SPATA25, SPATA31H1, SPATA46, SPMAP2L, SQOR, STAT6, STMN4, SYT5, TAPBPL, TBPL2, TBX1, TBX3, TCN1, TIGD3, TLE7, TMEM215, TMEM31, TRIM34, TRPM6,
TSSK4, TUBA3D, TUBA3E, UBN1, USP2, USP6NL, UTS2B, VAV1, VIT, VPS29, VTN, WDFY4, WNK4, XKR3, ZFR, ZMYND12, ZNF366, ZNF467
